Gene set: Tofacitinib_CHP-212
Species: Homo sapiens
Database: Harmonizome dataset Tahoe Therapeutics Tahoe 100M Perturbation Atlas
Description: Tofacitinib perturbation in CHP-212 cell line (Tahoe Therapeutics)
Set type: drug perturbation
Association: gene-drug perturbation associations by differential expression of gene following drug perturbation
Measurement: gene expression by RNA-seq

Increased expression (100):
- VCL (vinculin)
- LSAMP (limbic system associated membrane protein)
- PTPRD (protein tyrosine phosphatase receptor type D)
- ZSWIM6 (zinc finger SWIM-type containing 6)
- TLE4 (TLE family member 4, transcriptional corepressor)
- PLPP1 (phospholipid phosphatase 1)
- SLITRK6 (SLIT and NTRK like family member 6)
- VMP1 (vacuole membrane protein 1)
- GLCCI1 (glucocorticoid induced 1)
- DST (dystonin)
- ROBO2 (roundabout guidance receptor 2)
- MEIS2 (Meis homeobox 2)
- LGR5 (leucine rich repeat containing G protein-coupled receptor 5)
- SOS1 (SOS Ras/Rac guanine nucleotide exchange factor 1)
- BCAS3 (BCAS3 microtubule associated cell migration factor)
- CPED1 (cadherin like and PC-esterase domain containing 1)
- KLHL13 (kelch like family member 13)
- GREM2 (gremlin 2, DAN family BMP antagonist)
- N4BP2L2 (NEDD4 binding protein 2 like 2)
- TPM1 (tropomyosin 1)
- FN1 (fibronectin 1)
- ADGRB3 (adhesion G protein-coupled receptor B3)
- TIMP3 (TIMP metallopeptidase inhibitor 3)
- STAT3 (signal transducer and activator of transcription 3)
- ANKS1B (ankyrin repeat and sterile alpha motif domain containing 1B)
- TPST1 (tyrosylprotein sulfotransferase 1)
- EGR1 (early growth response 1)
- ITPR2 (inositol 1,4,5-trisphosphate receptor type 2)
- IMMP2L (inner mitochondrial membrane peptidase subunit 2)
- TANC1 (tetratricopeptide repeat, ankyrin repeat and coiled-coil containing 1)
- HIVEP2 (HIVEP zinc finger 2)
- NFKBIZ (NFKB inhibitor zeta)
- PDLIM5 (PDZ and LIM domain 5)
- PHF3 (PHD finger protein 3)
- TENM4 (teneurin transmembrane protein 4)
- BNIP3L (BCL2 interacting protein 3 like)
- FMN1 (formin 1)
- RABGAP1L (RAB GTPase activating protein 1 like)
- BRAF (B-Raf proto-oncogene, serine/threonine kinase)
- AHR (aryl hydrocarbon receptor)
- FERMT2 (FERM domain containing kindlin 2)
- TPM4 (tropomyosin 4)
- TNRC6B (trinucleotide repeat containing adaptor 6B)
- FNIP1 (folliculin interacting protein 1)
- RAB30 (RAB30, member RAS oncogene family)
- ZBTB20 (zinc finger and BTB domain containing 20)
- HSP90B1 (heat shock protein 90 beta family member 1)
- RALYL (RALY RNA binding protein like)
- FAM107B (family with sequence similarity 107 member B)
- NR4A3 (nuclear receptor subfamily 4 group A member 3)
- ATM (ATM serine/threonine kinase)
- ADAMTS1 (ADAM metallopeptidase with thrombospondin type 1 motif 1)
- PRKCA (protein kinase C alpha)
- ATRNL1 (attractin like 1)
- ABL1 (ABL proto-oncogene 1, non-receptor tyrosine kinase)
- TTC17 (tetratricopeptide repeat domain 17)
- THBS1 (thrombospondin 1)
- CD55 (CD55 molecule (Cromer blood group))
- TOP2A (DNA topoisomerase II alpha)
- ANTXR1 (ANTXR cell adhesion molecule 1)
- HDX (highly divergent homeobox)
- TET1 (tet methylcytosine dioxygenase 1)
- SEPTIN9 (septin 9)
- NFE2L2 (NFE2 like bZIP transcription factor 2)
- SYNE1 (spectrin repeat containing nuclear envelope protein 1)
- ADGRL2 (adhesion G protein-coupled receptor L2)
- IL6ST (interleukin 6 cytokine family signal transducer)
- CTNND1 (catenin delta 1)
- CDH10 (cadherin 10)
- FNDC3A (fibronectin type III domain containing 3A)
- HSPA8 (heat shock protein family A (Hsp70) member 8)
- VCP (valosin containing protein)
- HAND2 (heart and neural crest derivatives expressed 2)
- STARD4 (StAR related lipid transfer domain containing 4)
- PSD3 (pleckstrin and Sec7 domain containing 3)
- EXOC4 (exocyst complex component 4)
- SLIT2 (slit guidance ligand 2)
- NBEA (neurobeachin)
- COL3A1 (collagen type III alpha 1 chain)
- HOMER1 (homer scaffold protein 1)
- UNC5C (unc-5 netrin receptor C)
- MMAB (metabolism of cobalamin associated B)
- UBAP2 (ubiquitin associated protein 2)
- KCNIP4 (potassium voltage-gated channel interacting protein 4)
- MRTFA (myocardin related transcription factor A)
- MDM4 (MDM4 regulator of p53)
- ST6GALNAC3 (ST6 N-acetylgalactosaminide alpha-2,6-sialyltransferase 3)
- SIK2 (salt inducible kinase 2)
- RGS5 (regulator of G protein signaling 5)
- PBX1 (PBX homeobox 1)
- PJA2 (praja ring finger ubiquitin ligase 2)
- AGAP1 (ArfGAP with GTPase domain, ankyrin repeat and PH domain 1)
- PALLD (palladin, cytoskeletal associated protein)
- MBTD1 (mbt domain containing 1)
- HSP90AB1 (heat shock protein 90 alpha family class B member 1)
- PACS1 (phosphofurin acidic cluster sorting protein 1)
- CCDC57 (coiled-coil domain containing 57)
- ACTR3 (actin related protein 3)
- SLC16A3 (solute carrier family 16 member 3)
- PCDH9 (protocadherin 9)

Decreased expression (100):
DDX1, IGF2, GAPDH, PTMA, CEMIP, MAP1B, NALF1, RPS6, RPL23, TMSB10, PABPC1, NDRG1, COL1A1, RPL19, TPT1, EIF4A1, DSCAM, DTNA, VIM, RPL35A, FTL, RPL34, CDK12, RTN4, NUCKS1,
RPS19, BBX, USP3, MAML2, MARCKS, SOX4, RPL32, RBM25, PITPNC1, SMARCC1, ADNP, IGF1R, MACF1, TRIB2, RPS3, RPS14, B3GALT1, DLG1, RPL26, IFI16, HELZ, UBA6, ANKRD17, HNRNPC, PTPN12,
PTPN13, KMT2C, RPS29, RACK1, TNPO1, REV3L, KCNQ5, GOLGA4, IARS1, MLLT10, QKI, CDH2, TEAD1, KMT2E, BIRC6, FNDC3B, RPS25, PKM, SCN9A, RPS8, NF1, MAP3K5, PTK2, LPIN1, CRH,
GALNT2, RBM20, RPL31, RPS21, UBE2D3, WRN, RPS24, NPEPPS, AFF4, TBC1D22A, AFF3, CTBP2, CCNI, CBX3, ZNF804A, ASAP1, PAN3, WSB1, NBAS, MAP3K2, PIAS2, AKAP13, ZNF148, FMNL2, MAP4K4
